Organism: Homo sapiens
Source: Harmonizome dataset CM4AI KOLF21J CRISPRi Gene Perturbation Atlas
Set type: gene perturbation
Association: gene-gene perturbation associations by differential expression of gene A following perturbation of gene B
Measurement: gene expression by RNA-seq

Increased expression (213):
SLC26A4, TAS2R1, BHLHE40, LCN12, RGPD4, KCNE2, RLN1, MAGED4, LRRIQ4, SIGLEC7, SULT1A4, NANOS3, MUC6, PCDHB6, TNNI2, LYST, HGD, OR2AG1, FETUB, COL15A1, HEPHL1, FAM216B, HIC1, IL18R1, NR4A3,
DDX53, CAMK1G, RNASE1, FXYD2, WFDC11, THEMIS, SP6, ATOH8, MPL, LGALS2, GALR2, HLA-DPA1, TMC2, CYP27B1, OVCH1, PRG2, TEKTL1, ACP3, ZNF726, STMN4, FMO2, MLN, SMLR1, SLC2A5, KCND3,
FLACC1, CATSPERZ, LY6S, LY6S-AS1, REELD1, CTXND1, LY6L, CLEC20A, PPDPFL, FNDC11, SDR16C5, LRRC73, STARD6, RAET1G, ZNF98, P2RY6, TMPRSS11D, TNFRSF13B, AKR7L, VWA5B2, SCGN, OR2A1, GGT6, MYOT, KLRF1,
RUNX3, HAPLN2, DAO, ITK, TFPI, PCDHB11, MS4A4E, ETV3L, HPX, CALHM3, ADAM2, BPIFB4, CYP1A1, CYSLTR1, EFCAB5, CST6, IGFBP7, ZNF132, KCNK9, NPPA, ECM1, FZD9, PKDREJ, CPA4, PSKH2,
ARHGAP40, SERPINB8, NKX6-2, TCAP, PGR, INSM1, SCNN1D, CHRNA1, GTF2A1L, GRIN3A, PPP1R14C, CLEC18C, FAM209A, GABRR3, CARD6, TMEM156, TMEM88, GLT6D1, OXER1, OR6B1, LAMP5, ZC3H11B, PRAP1, SNTN, SYTL4,
TTC36, DBH, APOL6, MAEL, EPX, WNK4, CHRDL2, ENKUR, ADGRE5, GLE1, CDC37L1, TENT2, SLC71A1, C1orf54, RRAS, CAMK2G, RPL21, GPR75-ASB3, ASCC2, ARL13B, HNRNPH2, USP1, GTF2H4, RAB22A, USP48,
ATP5PF, SYNDIG1L, C17orf100, CALHM2, TMEM233, NUTM1, CNR1, CTRL, CYP4V2, SUSD2, PCDHAC1, TMEM238L, MIXL1, PLK5, EPN3, ZFHX3, STARD3NL, RPS24, EIF5AL1, KCNJ6, PDXP, IPO7, NSUN6, NDUFV1, EPHX3,
CIC, RBM20, FGF9, LGALS14, MB21D2, MTUS2, ARMH4, ODF2, ZNF407, COL4A2, CARD10, TOR4A, SLC47A2, PAK3, AQP3, SH3GL2, NOB1, FSTL5, METTL4, GSR, PMEL, MEF2B, IRAK3, GAS2, GLB1L3,
TPM1, SYT13, SPIN2A, KBTBD4, TIMM17B, RICTOR, NELL2, RTL10, TPBG, ANKRD45, BOLA2B, ATP6V1F, PAQR3

Decreased expression (104):
- LRRC36 (leucine rich repeat containing 36)
- DYDC2 (DPY30 domain containing 2)
- PCSK4 (proprotein convertase subtilisin/kexin type 4)
- RUBCNL (rubicon like autophagy enhancer)
- GDF3 (growth differentiation factor 3)
- OXTR (oxytocin receptor)
- CPZ (carboxypeptidase Z)
- ERN2 (endoplasmic reticulum to nucleus signaling 2)
- LTB (lymphotoxin beta)
- REP15 (RAB15 effector protein)
- GLRA1 (glycine receptor alpha 1)
- GPRC5A (G protein-coupled receptor class C group 5 member A)
- HMGCLL1 (3-hydroxy-3-methylglutaryl-CoA lyase like 1)
- TIE1 (tyrosine kinase with immunoglobulin like and EGF like domains 1)
- SLC5A9 (solute carrier family 5 member 9)
- ATP1A4 (ATPase Na+/K+ transporting subunit alpha 4)
- ZNF492 (zinc finger protein 492)
- UCP3 (uncoupling protein 3)
- PLIN4 (perilipin 4)
- BTK (Bruton tyrosine kinase)
- FNDC5 (fibronectin type III domain containing 5)
- IGSF23 (immunoglobulin superfamily member 23)
- CPEB2 (cytoplasmic polyadenylation element binding protein 2)
- RAMACL (RNA guanine-7 methyltransferase activating subunit like)
- NTMT2 (N-terminal Xaa-Pro-Lys N-methyltransferase 2)
- RASA4 (RAS p21 protein activator 4)
- CFAP65 (cilia and flagella associated protein 65)
- C1orf105 (chromosome 1 open reading frame 105)
- MINAR2 (membrane integral NOTCH2 associated receptor 2)
- SIM1 (SIM bHLH transcription factor 1)
- SPATS1 (spermatogenesis associated serine rich 1)
- FAM209B (family with sequence similarity 209 member B)
- TUBB1 (tubulin beta 1 class VI)
- IL6ST-DT (IL6ST divergent transcript)
- TTC6 (tetratricopeptide repeat domain 6)
- EEF1AKMT2 (EEF1A lysine methyltransferase 2)
- GPBP1 (GC-rich promoter binding protein 1)
- SLC25A48 (solute carrier family 25 member 48)
- PAPPA2 (pappalysin 2)
- NHLRC2 (NHL repeat containing 2)
- DMPK (DM1 protein kinase)
- UNKL (unk like zinc finger)
- NUBPL (NUBP iron-sulfur cluster assembly factor, mitochondrial)
- LMBRD1 (LMBR1 domain containing 1)
- MRPL15 (mitochondrial ribosomal protein L15)
- HRK (harakiri, BCL2 interacting protein)
- MPC2 (mitochondrial pyruvate carrier 2)
- ADCK2 (aarF domain containing kinase 2)
- MT1G (metallothionein 1G)
- CPSF4 (cleavage and polyadenylation specific factor 4)
- SETD7 (SET domain containing 7, histone lysine methyltransferase)
- UBC (ubiquitin C)
- PTX3 (pentraxin 3)
- LIX1L (limb and CNS expressed 1 like)
- BEND5 (BEN domain containing 5)
- GAS1 (growth arrest specific 1)
- NDFIP2 (Nedd4 family interacting protein 2)
- FZD8 (frizzled class receptor 8)
- ENPP5 (ectonucleotide pyrophosphatase/phosphodiesterase family member 5)
- DUSP22 (dual specificity phosphatase 22)
- IRF7 (interferon regulatory factor 7)
- GADD45B (growth arrest and DNA damage inducible beta)
- SPATA45 (spermatogenesis associated 45)
- FAM78B (family with sequence similarity 78 member B)
- SIRT2 (sirtuin 2)
- WDR31 (WD repeat domain 31)
- ADAM32 (ADAM metallopeptidase domain 32)
- RADX (RPA1 related single stranded DNA binding protein, X-linked)
- NEURL1 (neuralized E3 ubiquitin protein ligase 1)
- C2CD4C (C2 calcium dependent domain containing 4C)
- SYAP1 (synapse associated protein 1)
- MTNR1A (melatonin receptor 1A)
- BCL6B (BCL6B transcription repressor)
- HPCA (hippocalcin)
- ERBB2 (erb-b2 receptor tyrosine kinase 2)
- TMEM248 (transmembrane protein 248)
- NFKBIA (NFKB inhibitor alpha)
- GPATCH4 (G-patch domain containing 4 (gene/pseudogene))
- TUFT1 (tuftelin 1)
- FLT3LG (fms related receptor tyrosine kinase 3 ligand)
- ZFYVE19 (zinc finger FYVE-type containing 19)
- PSMB9 (proteasome 20S subunit beta 9)
- TBKBP1 (TBK1 binding protein 1)
- DGUOK (deoxyguanosine kinase)
- BPTF (bromodomain PHD finger transcription factor)
- CMYA5 (cardiomyopathy associated 5)
- SARS2 (seryl-tRNA synthetase 2, mitochondrial)
- TTC23L (tetratricopeptide repeat domain 23 like)
- ABR (ABR activator of RhoGEF and GTPase)
- MRPL20 (mitochondrial ribosomal protein L20)
- SLC66A2 (solute carrier family 66 member 2)
- TRIM66 (tripartite motif containing 66)
- MVB12B (multivesicular body subunit 12B)
- CAND2 (cullin associated and neddylation dissociated 2 (putative))
- ADA2 (adenosine deaminase 2)
- SLC29A4 (solute carrier family 29 member 4)
- RPS6KA1 (ribosomal protein S6 kinase A1)
- PRELID1 (PRELI domain containing 1)
- CDK5R1 (cyclin dependent kinase 5 regulatory subunit 1)
- KLF12 (KLF transcription factor 12)
- LTBP1 (latent transforming growth factor beta binding protein 1)
- NREP (neuronal regeneration related protein)
- MAN2A1 (mannosidase alpha class 2A member 1)
- ZNF233 (zinc finger protein 233)

Gene set: PRR29
proline rich 29 (NCBI Entrez Gene Database, 92340)
